CPD001 MCF7 6H-tetracycline hydrochloride-10.0
Homo sapiens, Enrichr library LINCS L1000 Chem Pert

Set type: genes differentially expressed after treatment with a drug or compound
Resource: https://clue.io/

Up-regulated or higher (21):
- ADCY1 (adenylate cyclase 1)
- DIAPH1 (diaphanous related formin 1)
- FBXL6 (F-box and leucine rich repeat protein 6)
- CRY2 (cryptochrome circadian regulator 2)
- SZRD1 (SUZ RNA binding domain containing 1)
- TPGS2 (tubulin polyglutamylase complex subunit 2)
- NUBP2 (NUBP iron-sulfur cluster assembly factor 2, cytosolic)
- TM9SF2 (transmembrane 9 superfamily member 2)
- CRTC3 (CREB regulated transcription coactivator 3)
- PKP1 (plakophilin 1)
- PCNX1 (pecanex 1)
- CCDC186 (coiled-coil domain containing 186)
- DHRS12 (dehydrogenase/reductase 12)
- ASMT (acetylserotonin O-methyltransferase)
- CASP10 (caspase 10)
- ATXN7L1 (ataxin 7 like 1)
- FZD1 (frizzled class receptor 1)
- DVL2 (dishevelled segment polarity protein 2)
- TLR4 (toll like receptor 4)
- AHNAK (AHNAK nucleoprotein)
- APEH (acylaminoacyl-peptide hydrolase)

Down-regulated or lower (46):
FZR1, COPS7B, LOC220594, AASDHPPT, ARSD, COPS8, ETF1, CASP2, COPZ1, CSTF1, PRDM1, HTR5A, NCR3, NBR1, CEP68, METRN, IL22RA1, DUSP3, PIP4K2A, ADRB2, CLU, IPO9, GRM2, CXCL2, C6orf62,
ENSA, ATP2A3, PDE4DIP, MAP2K2, AMIGO2, ADSS2, CREBBP, SERPINE1, ACAA2, BOP1, CAPN10, DDX31, FERMT2, CMAS, H2AC11, MEIS3P1, MTMR7, SYNRG, RAI14, POLE2, MIA2
